Gene set: Daptomycin_SNU-423
Species: Homo sapiens
Database: Harmonizome dataset Tahoe Therapeutics Tahoe 100M Perturbation Atlas
Description: Daptomycin perturbation in SNU-423 cell line (Tahoe Therapeutics)
Set type: drug perturbation
Association: gene-drug perturbation associations by differential expression of gene following drug perturbation
Measurement: gene expression by RNA-seq

Increased expression (100):
MYH9, EEF2, IGFN1, HSP90AB1, ITGB1, NPM1, MKI67, ELL2, SPARC, TOP2A, SPAG9, SPTBN1, ANLN, CENPF, SOD2, HSP90AA1, ADM, HUWE1, FLNA, DIAPH3, NAMPT, FN1, UBC, CALM2, NAV2,
SRRM2, ICAM1, ARRDC3, OGA, MXI1, CKAP5, PABPC1, TPX2, TXNRD1, ASPM, PHLDB2, EIF3A, ARL6IP1, LAMP2, CREB5, HNRNPA1, STAT1, NUCKS1, KIF4A, CXCL8, SET, DCBLD2, RB1CC1, TPM3, SERINC1,
GBP2, TNIP1, KDM3A, CTNND1, CALR, CKAP2, NFKBIZ, RPL3, TSC22D2, CALD1, YBX1, SMC4, GAS2L3, MSN, PHIP, BIRC2, KLF6, CYLD, CD55, SDC4, KIF18A, MIS18BP1, HSPA8, NONO, TTK,
ADAR, ARF4, OGFRL1, GOLGA4, GBP1, FUBP1, ANKRD1, PJA2, CNN3, RPS2, CDCP1, CCNL1, EGLN1, GPRC5A, POLR2A, NUP58, HIF1A, KIF11, RPS12, EEF1A1, RAB8B, RACK1, PLAUR, GNAI3, XRCC6

Decreased expression (100):
FRMD4A, VIM, GLIS3, IQCJ-SCHIP1, COL6A3, IGFBP3, PDE10A, AGAP1, MARCKS, CD44, KCNMA1, EXT1, ABCA1, ZMYND8, TNS3, GRIN2A, HMGA2, VCAN, IMMP2L, MAGI2, HLA-B, CDH13, TANC2, AKAP12, VCL,
TMSB10, NAV1, ZSWIM6, FTH1, RAI14, ITGA3, NDRG1, SMAD3, DIAPH2, LDHA, SEPTIN9, TRIO, SDK1, IER3, DLG1, VEGFA, BICC1, EPAS1, FNDC3B, NHS, EFNA5, GBE1, GAPDH, CTSD, MYOF,
EGFR, BNC2, ASPH, CADM1, PSD3, PAPPA, COL5A1, HLA-A, SMYD3, PITPNC1, ATXN1, ARID1B, PTPRK, FAM20C, FTL, FRMPD4, AFF3, INTS6, HDAC9, RAD51B, SLC35F3, ZMIZ1, PHLDA1, MAML2, AKT3,
FBXO11, ZHX2, TENM2, PRKCA, GNB1, TPT1, TMEM132D, EGR1, RAB7A, SFRP1, PGK1, GPC6, LRRC7, TGFBI, SLC38A1, PRR16, ETS1, TIMP2, LRRFIP1, RNF213, ATRX, PHF21A, SLC8A1, ADAM12, CCBE1
